Gene set: Lansoprazole-240 uM in DMSO-Rat-Primary rat hepatocytes-0.67d
Species: Rattus norvegicus
Database: Enrichr library DrugMatrix
Set type: genes differentially expressed in rat or human cells and tissues after a compound
Resource: https://ntp.niehs.nih.gov/drugmatrix/

Up-regulated or higher (291):
Lgals3, Acox1, Msmo1, Armcx3, Ybx3, Nme6, Ube2b, Fam98a, Tcp1, Stmn1, Cdh13, Rheb, Pole4, Yars1, Ppa1, Wdr12, Cisd3, Mecp2, Aox1, Psmd3, Tubb4b, Plin3, Serp1, Pgap6, Herpud1,
Atp6v1h, Osbpl9, Map2k1, Fip1l1, Pgk1, Psmd2, Ugdh, Sdcbp, Entpd2, Lamtor3, Haus8, Npc2, Tecpr1, Degs1, Gpx2, Ddi2, Chmp5, Mat2b, Tprg1l, Eif4ebp1, Slc3a2, Gdf15, Vps51, Btg2, Mrto4,
Afg3l2, Mgmt, Sertad1, Me1, Vdac2, Ywhah, Ugcg, Prph, Eef1e1, Zc3h15-ps3, Pelo, Rab6a, Bzw1, Rpl23, Ddit4l, Trir, Ifrd1, Dot1l, Nupr1, Dpm2, Kctd6, Guk1, Gtpbp2, Mthfd2, Mrps27,
Chchd4, G0s2, Atp6v0b, Abcf1, Trim35, Xpo1, Lamtor1, Tatdn2, Grn, Cd63, Plpp5, Gpbp1, Eif2s1, Dusp2, Rbpms2, Oser1, Wdr45, Rhbdd3, Gars1, Cc2d1b, Fosl1, Zfp330, Gpnmb, Ap1ar, Bag3,
Snrnp27, Pum3, Anxa5, Fabp7, Ube2z, Lyrm1, Pitpnb, Ampd3, Nqo1, Egln1, Cycs, Cox5a, Ifrd2, Commd8, Pmm2, Fkbp1a, Dusp5, Lmbrd1, Osgin1, Rab11a, Dgat2, Zranb2, Zfp219, Trnt1, Jpt2,
Cnppd1, Rrp7a, Gsr, Arl8a, Ntmt1, Cnn3, Cstb, B3GNT1, Lrrfip2, Stbd1, Atosb, Pdia4, Dnajb9, Psat1, Ldha, Adm, Tmod3, Ndel1, Pfdn2, Tmem11, Rexo2, Mtor, Nsun2, Adprs, Pitrm1,
Commd6, Atg101, Armc10, Casp4, C17h6orf62-ps1, Timm10, Atp6ap2, Pip4p1, Gclm, Anapc11, Ube2g2, Gstp1, Secisbp2l, Rpl10, LOC103690178, Cdkn1a, Chordc1, Ppp1r3c, Stk10, Hadhb, Wbp2, Npm1, Osbp, Smim14, Slc48a1,
Slc2a1, Chchd6, Acsl4, Rnps1, Btf3, Gadd45a, Gar1, Sdf2l1, Skap2, Etf1, Ywhag, Hbs1l, Mogs, Slc38a2, Tnfrsf12a, Zfp655, Sars1, Gsta2, Fbxo6, Smagp, Pdzd11, Arl8b, Pef1, Timm8a1, Eif3g,
Cavin3, Zwint, Pnpla2, Comtd1, Ran, RGD1565157, C9orf72, Prr13, Acy1, Wnk1, Atp6v1f, Fads3, Usp14, Slc20a1, Atf3, A2m, Atp6v1a, Psmc4, Wars1, Maml3, Cox17, Hmox1, Atp6v1c1, Kcna2, Mrps18b,
Pacsin2, Litaf, Dnase2b, Cisd1, Vps11, Rpl6, Manf, Ccng1, Cyp1a1, Asns, Dnajc3, Ctsl, Sec22b, Scnm1, Isyna1, Ube2f, Tollip, Nop58, Hsd3b7, Psmb3, Tmem222, Dennd5a, Plk2, Creld2, Cyb5b,
Hspa5, Slc7a5, Rbm10, Abcc2, Pdrg1, Rab11fip5, Fth1, Tgif1, Orm1, Reep6, Pdcd6, Klf4, Creg1, RGD1563521, Adh1c, Chac1, Prps1, Grk2, Tmem134, Ppp1r15a, Nomo1, Hspe1, Glmp, Ubqln1, Rpl39,
Eif2s2, Hspb8, Eef1b2, Yae1, Txn1, Pcsk6, Hspa8, Rnf217, Psmd4, Mapk6, Tbce, Ccdc86, Isg20l1, Akr1b15, Taldo1, Srxn1

Down-regulated or lower (309):
Acad8, Acta2, Adtrp, Auh, Agrn, Ak3, Akr7a3, Alb, Alcam, Aldh3a2, Ang, Anp32a, Apcs, Apoa1, Apoa2, Apoa5, Apoc1, Apoe, Arf4, Arhgap8, Arl6ip5, Asgr1, Atp5f1a, Atp5f1c, Atp5f1d,
Atp5mc2, Atp5mc3, Atp5pb, Atp5po, Bkgd, Bmp1, Bnip3l, Bsg, C10h5orf15, C13h1orf115, C2, C3, C4bpa, C4bpb, C9, Ca3, Calm2, Calm3, Canx, Carhsp1, Ccdc47, Ccl2, Cd14, Cd1d1, Cd302,
Cdh1, Cdh17, Cebpd, Cfi, Churc1, Cideb, Cldn3, Clu, Cnp, Coa5, Col18a1, Comt, Copb2, Cops9, Copz1, Cox7a2l, Cp, Cpb2, Cpne3, Cr1l, Ctnnal1, Cxcl1, Cxcl11, Cxcl16, Cxcl9,
Cxxc5, Cyp26b1, Cyp2c22, Cyp2c6, Cyp2e1, Cyp3a18, Cyp3a23-3a1, Depp1, Dlc1, Dnpep, Dpagt1, Dpp4, Dusp3, Dync1li2, Ebpl, Ei24, Eif3h, Eif4g2, Emc10, Enc1, Enpp3, Ephx1, Ethe1, F10, Fabp1,
Fads1, Fam91a1, Fbxo7, Gbe1, Gc, Gda, Glod5, Glul, Grpel1, Gstm1, Gstt3, Hadh, Havcr1, Hcfc1r1, Hikeshi, Hmga2, Hmgn1, Hmgn3, Hnrnpa1, Hnrnpk, Hp, Hrg, HSD3B, Insig2, Irf1,
Irf2bpl, Irf7, Itih3, Itih4, Itm2c, Kat2b, Khk, Pnp, Lamp2, Lamtor2, Lcat, Ldhal1, Lhpp, LOC100125365, LOC100910973, LOC685548, Lsr, Lurap1l, Mal2, Manba, Map2k5, Mfge8, Mgst1, Mif, Mpc1,
Mpnd, Mrfap1, Mrpl16, Mrpl28, Mrpl43, Mrps12, Mrps23, Mrps30, Msrb1, Mtarc2, Mxd4, Myadm, Nap1l4, Ndufa3, Ndufa5, Ndufb10, Ndufb5, Ndufb7, Ndufb8, Nedd4, Nedd8, Net1, Nfe2l2, Ninj1, Nipsnap1,
Nipsnap3a, Nlgn2, Nme2, Nr0b2, Nrep, Ostf1, Pah, Palm2akap2, Park7, Pawr, Pcbp1, Pck1, Pdcd6ip, Pdia3, Pdlim1, Pfdn1, Pgrmc1, Phlda3, Pigr, Pkdcc, Pkp2, Plat, Plbd2, Plpp2, Pnrc1,
Pon1, Popdc2, Ppfibp1, Psma4, Psma6, Psmb10, Psmb9, Psme1, Psme2, Psme4, Pts, Pttg1ip, Rab17, Rack1, Rarres2, Rbbp7, Rbp1, RGD1564906, Rhoc, Rnase4, Rnls, Rnpep, Rpl10a, Rpl29, Rpl32,
Rps10, Rps11, Rps19, Rps20, Rps3a, Rps8, Rpsa, Rtl8a, S100a16, Sdhb, Selenbp1, Selenof, Selenop, Selenow, Serf2, Serpina10, Serpina3c, Serpina3m, Serpina3n, Serpinb9, Serping1, Sert1, Sh3bgr, Shmt2, Slc22a1,
Slc22a18, Slc40a1, Slc4a4, Smpd1, Snrpel1, Sod1, Sod2, Sorbs2, Sox4, Spp2, Sptbn1, Srd5a1, St3gal6, Stap2, Stat3, Stradb, Sub1, Sult1e1, Swi5, Tacr1, Tagln, Tagln2, Tceal8, Tes, Tgm2,
Tm4sf4, Tmed9, Tmem14c, Tmem176a, Tmem205, Tmem223, Tomm22, Tpt1, Trak2, Tram1, Tsc22d1, Tsen34, Tspan3, Tubb5, Ube2l6, Ubl3, Ugp2, UGT1A6, Uqcrc2, Uqcrh, Urah, Urod, Usp18, Usp5, Vamp5,
Vmp1, Vps9d1, Vtn, Wbp1l, Wdr1, Wdr83os, Wfdc2, Zfp36l1, Znrf1
